# ZNF503 SHRNA H1 HUMAN GSE69618 DAY6 RNASEQ DOWN

Organism: Homo sapiens
Source: ChEA3 benchmark signatures
Content: genes that go down after a single transcription factor is knocked out, knocked down or overexpressed (GEO study)

Genes (109):
- ACTA2 (actin alpha 2, smooth muscle)
- ACTC1 (actin alpha cardiac muscle 1)
- ALPK2 (alpha kinase 2)
- ARHGAP42 (Rho GTPase activating protein 42)
- ATP5F1B (ATP synthase F1 subunit beta)
- ATP5MC3 (ATP synthase membrane subunit c locus 3)
- BAMBI (BMP and activin membrane bound inhibitor)
- BMP5 (bone morphogenetic protein 5)
- BMPER (BMP binding endothelial regulator)
- CGNL1 (cingulin like 1)
- CMYA5 (cardiomyopathy associated 5)
- COL2A1 (collagen type II alpha 1 chain)
- CSRP2 (cysteine and glycine rich protein 2)
- CTNNA3 (catenin alpha 3)
- CYCS (cytochrome c, somatic)
- DGKI (diacylglycerol kinase iota)
- DOK4 (docking protein 4)
- DUSP6 (dual specificity phosphatase 6)
- EDNRA (endothelin receptor type A)
- EIF4A1 (eukaryotic translation initiation factor 4A1)
- EPHA7 (EPH receptor A7)
- FILIP1 (filamin A interacting protein 1)
- H1-2 (H1.2 linker histone, cluster member)
- H1-4 (H1.4 linker histone, cluster member)
- H1-5 (H1.5 linker histone, cluster member)
- H2AC14 (H2A clustered histone 14)
- H2AC18 (H2A clustered histone 18)
- H2AC20 (H2A clustered histone 20)
- H2AC8 (H2A clustered histone 8)
- H2BC4 (H2B clustered histone 4)
- H2BC5 (H2B clustered histone 5)
- H3C2 (H3 clustered histone 2)
- H4C11 (H4 clustered histone 11)
- H4C14 (H4 clustered histone 14)
- H4C2 (H4 clustered histone 2)
- H4C3 (H4 clustered histone 3)
- H4C4 (H4 clustered histone 4)
- H4C5 (H4 clustered histone 5)
- H4C6 (H4 clustered histone 6)
- H4C8 (H4 clustered histone 8)
- HAPLN1 (hyaluronan and proteoglycan link protein 1)
- HAS2 (hyaluronan synthase 2)
- HMCN1 (hemicentin 1)
- JAG1 (jagged canonical Notch ligand 1)
- KCTD12 (potassium channel tetramerization domain containing 12)
- KDM6A (lysine demethylase 6A)
- KRT18 (keratin 18)
- LAPTM4B (lysosomal protein transmembrane 4 beta)
- LMO3 (LIM domain only 3)
- MEF2A (myocyte enhancer factor 2A)
- MEF2C (myocyte enhancer factor 2C)
- MEIS1 (Meis homeobox 1)
- MT-CO1 (mitochondrially encoded cytochrome c oxidase I)
- MT-CO3 (mitochondrially encoded cytochrome c oxidase III)
- MTPN (myotrophin)
- MTRNR2L10 (MT-RNR2 like 10 (pseudogene))
- MTRNR2L11 (MT-RNR2 like 11 (pseudogene))
- MTRNR2L8 (MT-RNR2 like 8 (pseudogene))
- MYH6 (myosin heavy chain 6)
- MYL4 (myosin light chain 4)
- MYL6 (myosin light chain 6)
- MYL7 (myosin light chain 7)
- MYLK3 (myosin light chain kinase 3)
- MYOCD (myocardin)
- NEBL (nebulette)
- NID2 (nidogen 2)
- NRSN1 (neurensin 1)
- PALM2AKAP2 (PALM2 and AKAP2 fusion)
- PCDH7 (protocadherin 7)
- PDLIM5 (PDZ and LIM domain 5)
- PDPK1 (3-phosphoinositide dependent protein kinase 1)
- PKIA (cAMP-dependent protein kinase inhibitor alpha)
- PKP2 (plakophilin 2)
- PLCG2 (phospholipase C gamma 2)
- PLLP (plasmolipin)
- PPARGC1A (PPARG coactivator 1 alpha)
- PPEF2 (protein phosphatase with EF-hand domain 2)
- PPP1R12B (protein phosphatase 1 regulatory subunit 12B)
- PRTG (protogenin)
- QKI (QKI, KH domain containing RNA binding)
- RAD21 (RAD21 cohesin complex component)
- RGS4 (regulator of G protein signaling 4)
- RHOBTB3 (Rho related BTB domain containing 3)
- RIMBP3C (RIMS binding protein 3C)
- RYR2 (ryanodine receptor 2)
- SACK1A (scaffolding CK1 anchoring protein A)
- SC5D (sterol-C5-desaturase)
- SELENOW (selenoprotein W)
- SLC16A1 (solute carrier family 16 member 1)
- SLC8A1 (solute carrier family 8 member A1)
- SLIT2 (slit guidance ligand 2)
- SMIM29 (small integral membrane protein 29)
- SMYD1 (SET and MYND domain containing 1)
- TAFA4 (TAFA chemokine like family member 4)
- TBX20 (T-box transcription factor 20)
- TGFB2 (transforming growth factor beta 2)
- TMEM87A (transmembrane protein 87A)
- TNNI1 (troponin I1, slow skeletal type)
- TNNI3 (troponin I3, cardiac type)
- TNNT2 (troponin T2, cardiac type)
- TOP2A (DNA topoisomerase II alpha)
- TPM1 (tropomyosin 1)
- TRIM55 (tripartite motif containing 55)
- TTN (titin)
- UGP2 (UDP-glucose pyrophosphorylase 2)
- UNC45B (unc-45 myosin chaperone B)
- VIM (vimentin)
- VWDE (von Willebrand factor D and EGF domains)
- WDR74 (WD repeat domain 74)
